# Quinestrol_HepG2/C3A

Organism: Homo sapiens
Source: Harmonizome dataset Tahoe Therapeutics Tahoe 100M Perturbation Atlas
Set type: drug perturbation
Association: gene-drug perturbation associations by differential expression of gene following drug perturbation
Measurement: gene expression by RNA-seq

Quinestrol perturbation in HepG2/C3A cell line (Tahoe Therapeutics)

Increased expression (100):
AKAP12, PLOD2, HIVEP2, SVIL, GBE1, P4HA1, KDM3A, ATXN1, ASPH, ERO1A, DCBLD2, FAM107B, FMNL2, TNS1, PABPC1, SAMD4A, IGF2BP2, HSPA5, CRIM1, TPT1, DTNA, ARHGAP21, RUNX1, INSIG2, GRB10,
ESYT2, TRIO, NGLY1, HOOK2, TBC1D8, AGAP1, AFF1, BNIP3L, PAWR, NUP58, MYO6, ANO6, USP34, KMT2E, MYO1B, ASAP1, SLC41A2, WWC2, UBR4, DST, HNRNPA2B1, HNRNPU, ARIH1, ASCC3, DDIT4,
ABTB2, PITPNC1, FHIP1A, SYNE1, RAB6A, STC2, GARS1, NAMPT, SMURF2, PSME4, TRA2A, APLP2, FAM13A, KYNU, ITCH, MCU, SPTBN1, ARID4B, TAOK1, SPAG9, ZNF292, FBXO42, TEAD1, HELZ, ITGA6,
CLIC4, KMT2C, ATP2B1, DSPP, PPP1R13B, TLE4, ERN1, MARF1, CD55, ZNF638, GMDS, SRRM1, FRMD5, SLC4A7, WAC, PPP1R15A, CP, MBNL2, ARRDC3, SEC31A, PFKFB4, INTS6, PPP6R3, USP37, PPP2R2A

Decreased expression (100):
APOB, SERPINA1, IGF2, C3, SERPINE1, FN1, SERPINA3, NKD1, GPC3, A2M, ERRFI1, MAML2, TIMP1, ITPR2, MT2A, FBF1, MBNL3, TMSB10, MAP4K4, ACSL4, TRIM26, ITIH2, APOA2, RPL31, RPL37A,
LOC112694756, RPS6, GPAM, RPS12, EML4, HSPD1, EGR1, LRMDA, RPL23, CFB, PEG10, RRBP1, HSP90B1, SOX5, SLC6A14, RPLP1, FTL, UBE2D2, ACTN4, RPS24, CPE, ARL5A, IGFBP1, ABCA1, RPS8,
RPL10A, GAPDH, PRRC2C, RACK1, PKM, APOE, CALD1, MDM2, GPC6, HIF1A, NPAS2, RPL11, RPS19, FOXN3, ELL2, RPS13, ISG15, RPL35A, ARID3A, RPL26, HLF, RPLP2, ROBO1, VPS54, IER3,
PTCHD4, FARP1, LYZ, ICAM1, RPL37, NCOA7, TM4SF1, RPL34, PLCB1, TGFBR2, SYNJ2, PTPN12, RPS25, RPL30, SNTB1, ZMYND8, MAN1A1, NACA, EIF5B, IQSEC1, RPS21, ABTB3, ACSS3, RPS5, GNAS
